LJP007 HCC515 24H-dasatinib-0.37
Homo sapiens, Enrichr library LINCS L1000 Chem Pert

Set type: genes differentially expressed after treatment with a drug or compound
Resource: https://clue.io/

Up-regulated or higher (87):
AGT, AKR1C1, AKR1C2, AKR1C3, ALDH1A1, ALDH3A1, ANK3, ASMTL, ASRGL1, ASS1, ATP9A, AXIN1, BHLHE41, C3, CALB1, CAPN1, CARMIL1, CEBPD, CFB, CFI, CLDN10, CLPX, COL14A1, COL4A3, CP,
CPA3, CPD, CTSD, CXCL5, DEFB1, DEPTOR, DIXDC1, DMAC2L, DNAJC12, DPP4, FGA, FGB, FGG, FGL1, FOXO4, FXYD2, GASK1B, GPX2, HLA-DQA1, HMOX1, KCNJ16, LCN2, MAGEA3, MAOA, MFAP5,
MMP7, MUC1, MUC5B, MYCN, NXPE3, PBXIP1, PCP4, PDGFD, PDZK1IP1, PEG3, PIR, PLCB1, PLEKHB1, POSTN, RARRES1, RARRES2, RBM47, RPS4Y1, S100P, SCD, SCG5, SEL1L3, SELENOP, SLC34A2, SLC7A11,
SLPI, SPATA20, SPINK1, SPP1, SYNE2, TM7SF2, TMEM135, TOX3, TSPYL5, TXNL4B, UGDH, WFDC2

Down-regulated or lower (50):
ABL1, APOBEC3B, ARL4C, AXL, BAALC, CADM1, CAV1, CD9, CENPU, CHIC2, COTL1, DESI2, DTL, DUSP6, EGFR, EIF5A, EPHB2, FOSL1, FOXD1, FXYD6, GLIPR1, GPM6B, HBEGF, HELLS, IGF2BP3,
IL7R, KIF14, KLF4, MYBL1, NFIB, NIBAN1, NT5E, PHLDA1, PHLDA2, PLK1, PPBP, PRSS3, PTN, RRM2, SERPINE2, SFRP1, SLC25A37, SLC43A3, SOX9, TGFB1I1, TMEM158, TPM1, TSPAN4, TUBB2A, XIST
